PCDHB15
Homo sapiens, Harmonizome dataset CM4AI KOLF21J CRISPRi Gene Perturbation Atlas

protocadherin beta 15. This gene is a member of the protocadherin beta gene cluster, one of three related gene clusters tandemly linked on chromosome five. The gene clusters demonstrate an unusual genomic organization similar to that of B-cell and T-cell receptor gene clusters. The beta cluster contains 16 genes and 3 pseudogenes, each encoding 6 extracellular cadherin domains and a cytoplasmic tail that deviates from others in the cadherin superfamily. The extracellular domains interact in a homophilic manner to specify differential cell-cell connections. Unlike the alpha and gamma clusters, the transcripts from these genes are made up of only one large exon, not sharing common 3' exons as expected. These neural cadherin-like cell adhesion proteins are integral plasma membrane proteins. Their specific functions are unknown but they most likely play a critical role in the establishment and function of specific cell-cell neural connections. [provided by RefSeq, Jul 2008] (NCBI Entrez Gene Database, 56121)

Set type: gene perturbation
Association: gene-gene perturbation associations by differential expression of gene A following perturbation of gene B
Measurement: gene expression by RNA-seq

Increased expression (271):
CFAP70, BLK, VSTM2L, KCNJ1, PAX9, PAX7, TUBB1, TUBB8, ADH1A, NEU4, CIITA, PECAM1, ZNF230, SIRPB1, KPTN, RASA4B, INHBC, PLEKHG4B, SLC5A9, AKAP14, AP5S1, RXFP1, LIPH, LRRTM1, SPAM1,
NXPH3, DGAT2L6, PNMA5, ADAMTSL2, BAAT, SLC22A9, CFAP53, CFAP54, NR4A2, PLA2G10, CNDP1, TSHR, PITX3, TMEM52B, MNX1, GPRASP1, OTX1, CHRNB2, IKZF5, HMX2, BHLHE40, CRH, DLX4, DPPA3, MAGED4,
NPIPA2, NPIPA7, NPIPA8, IDUA, MRO, NAALAD2, ATP1A4, NLRP1, LRTM3, ST6GALNAC1, AANAT, BCCIP, ASB11, PLCZ1, TMPRSS7, PAPOLB, NBPF11, TTR, FCMR, RASD1, KL, KY, GNGT2, GPRASP3, SPMAP2L,
SAXO5, LRRC8C-DT, SPMIP3, C17orf113, LOC122526780, CTXND1, LHFPL7, DNAAF6, CCNP, DHFR2, CFAP206, NDP, IQGAP1, MEDAG, TRIM66, IRF7, LGALS7B, TMIE, PCDHB10, PTPRB, PCDHA2, CAPN11, ACTL10, ISM2, LHCGR,
C3orf80, CKM, IDO2, MYO18B, SAMD15, ABHD15, MPPED2, SPAG4, MTMR11, CLDN22, GJD2, PIWIL3, C1QL3, DMBX1, TACSTD2, ABCC3, EIF5A2, FAM163A, SLC7A9, CALHM1, CD52, TREH, CLEC4G, GABRR3, C22orf42,
PCDHGA7, LMOD2, LMOD3, SPATA45, CDHR4, ANKRD61, CYP2C18, DUSP26, GFI1B, KCNK2, CSNK1G3, EDN1, DNAH10, CDC20B, AMIGO1, OTC, LZTR1, AQP3, ALDH3B2, NFATC1, KLK6, PFN4, ERVV-2, HLA-G, GPRC6A,
TM4SF19, CXorf58, PATL2, HOXB13, SLC17A7, VMO1, DMRTB1, NLRP14, RGS7, DAPL1, SDR42E2, SPEF1, LOC124901872, LY96, ARL6, RASA4, NT5DC4, MORN5, DEFA5, NR5A1, PLAC1, TMEM31, GPR68, CHST5, DEFB134,
TRPM8, TGM4, SLX1A, ABCA13, AMDHD1, SUN3, PPP1R3G, CMPK2, PGM5, FRMPD1, PSMA8, NPAS4, RNF222, PXT1, FGF18, MST1, SYTL4, SLC7A8, PAGE2B, TMEM45B, TCF21, APOH, DDAH1, IL17D, RAB7B,
TTBK1, SARNP, OR9Q1, TNMD, GBA3, SHISA3, TAS2R41, LRRC36, DNAJB7, VMAC, SMYD1, MMP12, RNF14, NPIPA6, IQSEC3, GAS2L1, ZNF384, AMOT, AP1G2, MSI2, EIF4A3, SNX21, EEF1B2, LEMD3, OGG1,
TOMM40, CAVIN4, ANKRD52, MTMR12, PDE6B, NSUN2, POLR2A, ETFA, CIT, B3GALNT2, COX4I1, ZNG1A, ABCB8, DNAJC17, HIPK2, RPL5, SLC24A3, CHPF2, GPATCH4, LCORL, HABP4, PIKFYVE, NDC80, EIF4EBP3, KIAA0319,
CALCRL, PIGBOS1, CCNB1IP1, DGKE, RLIM, EPHA4, ZNF723, MRPS21, GDF11, BAG2, OIP5, NRG3, SYNDIG1, CYP2R1, EIF5A, NOX4, SEH1L, NDUFA12, NLGN2, SWI5, PPIL4

Decreased expression (147):
- LACC1 (laccase domain multifunctional purine nucleosidase 1)
- TMEM215 (transmembrane protein 215)
- KCNK17 (potassium two pore domain channel subfamily K member 17)
- GLRA1 (glycine receptor alpha 1)
- AGBL1 (AGBL carboxypeptidase 1)
- TRIM68 (tripartite motif containing 68)
- ZNF296 (zinc finger protein 296)
- GSTM2 (glutathione S-transferase mu 2)
- EIF3C (eukaryotic translation initiation factor 3 subunit C)
- RPP14 (ribonuclease P/MRP subunit p14)
- ACMSD (aminocarboxymuconate semialdehyde decarboxylase)
- PRAM1 (PML-RARA regulated adaptor molecule 1)
- B4GAT1 (beta-1,4-glucuronyltransferase 1)
- ARL11 (ARF like GTPase 11)
- ZKSCAN2 (zinc finger with KRAB and SCAN domains 2)
- BOLL (boule RNA binding protein)
- ALDH1L1 (aldehyde dehydrogenase 1 family member L1)
- TFPT (TCF3 fusion partner)
- PPIP5K1 (diphosphoinositol pentakisphosphate kinase 1)
- KAT2B (lysine acetyltransferase 2B)
- CRB2 (crumbs cell polarity complex component 2)
- PPARG (peroxisome proliferator activated receptor gamma)
- CCDC62 (coiled-coil domain containing 62)
- SLC15A2 (solute carrier family 15 member 2)
- PI15 (peptidase inhibitor 15)
- SACK1E (scaffolding CK1 anchoring protein E)
- NDUFA6 (NADH:ubiquinone oxidoreductase subunit A6)
- RGL2 (ral guanine nucleotide dissociation stimulator like 2)
- ARRDC4 (arrestin domain containing 4)
- TRIM47 (tripartite motif containing 47)
- PROKR2 (prokineticin receptor 2)
- KLHDC8B (kelch domain containing 8B)
- DPYSL4 (dihydropyrimidinase like 4)
- PGAM2 (phosphoglycerate mutase 2)
- CD99 (CD99 molecule (Xg blood group))
- NKX3-1 (NK3 homeobox 1)
- MATN4 (matrilin 4)
- SLA2 (Src like adaptor 2)
- TMEM185B (transmembrane protein 185B)
- NRIP2 (nuclear receptor interacting protein 2)
- GRIN3A (glutamate ionotropic receptor NMDA type subunit 3A)
- CER1 (cerberus 1, DAN family BMP antagonist)
- SLC31A2 (solute carrier family 31 member 2)
- NOMO2 (NODAL modulator 2)
- ACSL6 (acyl-CoA synthetase long chain family member 6)
- SMIM18 (small integral membrane protein 18)
- FSD2 (fibronectin type III and SPRY domain containing 2)
- AHNAK2 (AHNAK nucleoprotein 2)
- MGAM (maltase-glucoamylase)
- EFNB1 (ephrin B1)
- PYCR3 (pyrroline-5-carboxylate reductase 3)
- GLT8D2 (glycosyltransferase 8 domain containing 2)
- TEPSIN (TEPSIN adaptor related protein complex 4 accessory protein)
- CFAP90 (cilia and flagella associated protein 90)
- TSPAN8 (tetraspanin 8)
- INHA (inhibin subunit alpha)
- SLC13A4 (solute carrier family 13 member 4)
- HHLA1 (HHLA1 neighbor of OC90)
- PINLYP (phospholipase A2 inhibitor and LY6/PLAUR domain containing)
- ADGRA2 (adhesion G protein-coupled receptor A2)
- ZNF547 (zinc finger protein 547)
- PPM1M (protein phosphatase, Mg2+/Mn2+ dependent 1M)
- IL16 (interleukin 16)
- LRCH4 (leucine rich repeats and calponin homology domain containing 4)
- ATF7IP2 (activating transcription factor 7 interacting protein 2)
- PHOSPHO2-KLHL23 (PHOSPHO2-KLHL23 readthrough)
- GNL1 (G protein nucleolar 1)
- NMRK1 (nicotinamide riboside kinase 1)
- MVD (mevalonate diphosphate decarboxylase)
- CDC6 (cell division cycle 6)
- DCUN1D5 (defective in cullin neddylation 1 domain containing 5)
- MZF1 (myeloid zinc finger 1)
- ANKRD54 (ankyrin repeat domain 54)
- KCNN3 (potassium calcium-activated channel subfamily N member 3)
- SLC8A2 (solute carrier family 8 member A2)
- MFN2 (mitofusin 2)
- GPR107 (G protein-coupled receptor 107)
- CEP70 (centrosomal protein 70)
- XRCC5 (X-ray repair cross complementing 5)
- PLPP3 (phospholipid phosphatase 3)
- NAV1 (neuron navigator 1)
- NRIP3 (nuclear receptor interacting protein 3)
- HBP1 (HMG-box transcription factor 1)
- ZNF395 (zinc finger protein 395)
- ZSWIM1 (zinc finger SWIM-type containing 1)
- NPR1 (natriuretic peptide receptor 1)
- MAPT (microtubule associated protein tau)
- RARB (retinoic acid receptor beta)
- CHST3 (carbohydrate sulfotransferase 3)
- PLEKHO2 (pleckstrin homology domain containing O2)
- HSD11B1L (hydroxysteroid 11-beta dehydrogenase 1 like)
- KDM1A (lysine demethylase 1A)
- TAF2 (TATA-box binding protein associated factor 2)
- PSENEN (presenilin enhancer, gamma-secretase subunit)
- CCDC171 (coiled-coil domain containing 171)
- XPOT (exportin for tRNA)
- NGDN (neuroguidin)
- GULP1 (GULP PTB domain containing engulfment adaptor 1)
- AIMP1 (aminoacyl tRNA synthetase complex interacting multifunctional protein 1)
- ANKDD1A (ankyrin repeat and death domain containing 1A)
- LRRC1 (leucine rich repeat containing 1)
- RLF (RLF zinc finger)
- CCDC69 (coiled-coil domain containing 69)
- SEC62 (SEC62 preprotein translocation factor)
- THADA (THADA armadillo repeat containing)
- ERCC2 (ERCC excision repair 2, TFIIH core complex helicase subunit)
- ESRRA (estrogen related receptor alpha)
- MACC1 (MET transcriptional regulator MACC1)
- RAPGEF5 (Rap guanine nucleotide exchange factor 5)
- GPN2 (GPN-loop GTPase 2)
- PPP5C (protein phosphatase 5 catalytic subunit)
- SCN8A (sodium voltage-gated channel alpha subunit 8)
- NUDT19 (nudix hydrolase 19)
- DYNLT2 (dynein light chain Tctex-type 2)
- EEFSEC (eukaryotic elongation factor, selenocysteine-tRNA specific)
- USP30 (ubiquitin specific peptidase 30)
- PBXIP1 (PBX homeobox interacting protein 1)
- PDZK1 (PDZ domain containing 1)
- MTCH1 (mitochondrial carrier 1)
- GPC2 (glypican 2)
- CXXC5 (CXXC finger protein 5)
- RORA (RAR related orphan receptor A)
- COX14 (cytochrome c oxidase assembly factor COX14)
- AKAP7 (A-kinase anchoring protein 7)
- PPM1L (protein phosphatase, Mg2+/Mn2+ dependent 1L)
- PTPRJ (protein tyrosine phosphatase receptor type J)
- RCAN2 (regulator of calcineurin 2)
- H4C5 (H4 clustered histone 5)
- ANGPT1 (angiopoietin 1)
- NDUFAF6 (NADH:ubiquinone oxidoreductase complex assembly factor 6)
- SLC75A1 (solute carrier family 75 member 1)
- PNN (pinin, desmosome associated protein)
- SELENOF (selenoprotein F)
- ERO1B (endoplasmic reticulum oxidoreductase 1 beta)
- ZNF460 (zinc finger protein 460)
- C12orf56 (chromosome 12 open reading frame 56)
- FAM111B (FAM111 trypsin like peptidase B)
- ZFP41 (ZFP41 zinc finger protein)
- LAGE3 (L antigen family member 3)
- RET (ret proto-oncogene)
- SLC9A7 (solute carrier family 9 member A7)
- KIF1C (kinesin family member 1C)
- SEC61A2 (SEC61 translocon subunit alpha 2)
- TRMT9B (tRNA methyltransferase 9B (putative))
- SORCS1 (sortilin related VPS10 domain containing receptor 1)
- CLMB (calcimembrin)
- RIT2 (Ras like without CAAX 2)
